Organism: Homo sapiens
Source: Harmonizome dataset Tahoe Therapeutics Tahoe 100M Perturbation Atlas
Set type: drug perturbation
Association: gene-drug perturbation associations by differential expression of gene following drug perturbation
Measurement: gene expression by RNA-seq

Increased expression (100):
GDA CD109 TXNRD1 NAMPT CYP1B1 FTH1 ZEB2 TOP2A KYNU SLC39A8 CENPF GRAMD1B EPB41L3 RTN4 IGF2BP3 MYOF NPAS2 MKI67 TNFAIP3 ASPM CDH11 SLC7A2 PTPN12 HSP90AB1 HSPD1
MCL1 ZC3HAV1 VMP1 MFF PRRC2C ELL2 SAMD4A DDIT4 TGFBI TBC1D8 SFPQ MSN SERPINB2 CTSC SPTBN1 TMX4 CARD16 NUCKS1 AVL9 SET GPRC5A RAB3B TNFRSF19 PTGR1 SLC2A3
EIF3A DGKD TRIO PCBP2 ANP32B KTN1 BMERB1 FLNB GIGYF2 SKAP2 DIAPH3 KPNB1 ENO1 CUL4A NPM1 RASSF8 MAP3K20 HNRNPU ITPRID2 PPFIBP1 SMC4 KIF5B DNAJC5 STC2 PPIG
ITGB1 RBM25 SREK1 SH3KBP1 MATR3 PTEN RAI1 CSNK1A1 GPAT3 HLA-A UTY IL1RAP RNF19A TARBP1 CDC42BPA TMEM87A PYGL BCAR3 UGCG ZBTB43 KHDRBS1 SPRED2 ENAH NTN4 ARHGAP29

Decreased expression (100):
PDE4D, HSPA5, CD55, HSP90B1, PDE3A, GAPDH, CDH13, FN1, NALF1, PLCB1, PTPRM, AUTS2, PDE10A, DST, TPT1, AGAP1, DPP10, FTL, TMSB10, PSD3, PRKN, CANX, ADGRD1, PTMA, PRELID2,
MAML3, VCL, LSAMP, DENND1A, RPL19, RPL12, SMOC1, RPLP1, RPL31, RPS24, INTS6, SOD2, NCKAP5, P3H2, SMAD2, EXT1, RAD51B, RPS8, CUX1, FNDC3B, PDIA4, ZSWIM6, CTNND2, AHNAK, RPL35A,
CACNA2D3, XYLT1, FMNL2, RPS6, PITPNC1, NHS, CHL1, TTC28, ATP1B3, RPL26, SLC44A1, NT5C2, GLRX, ERO1A, WSB1, CADM2, RPS25, RPS4X, PLEKHA5, CAMTA1, GBE1, UBC, ATP2B1, GPC6, RPS3,
RPL34, RPL4, ACTG1, S100A10, RPL37A, RPL38, GFPT1, ANTXR1, HNRNPA2B1, SPOCK1, SOX6, P4HB, ATXN1, DOCK4, NEDD4L, TENM3, SDK1, RPS29, DHRSX, WARS1, HILPDA, IGFBP3, HLA-B, IGF1R, CXCL8

Gene list: Canagliflozin (hemihydrate)_NCI-H460
Canagliflozin (hemihydrate) perturbation in NCI-H460 cell line (Tahoe Therapeutics)
